Organism: Homo sapiens
Source: Harmonizome dataset Tahoe Therapeutics Tahoe 100M Perturbation Atlas
Set type: drug perturbation
Association: gene-drug perturbation associations by differential expression of gene following drug perturbation
Measurement: gene expression by RNA-seq

Increased expression (100):
- HDAC9 (histone deacetylase 9)
- ZEB2 (zinc finger E-box binding homeobox 2)
- PABPC1 (poly(A) binding protein cytoplasmic 1)
- KMT2C (lysine methyltransferase 2C)
- PDGFC (platelet derived growth factor C)
- EEF1G (eukaryotic translation elongation factor 1 gamma)
- ZFAND3 (zinc finger AN1-type containing 3)
- FBXO11 (F-box protein 11)
- CDH10 (cadherin 10)
- PPP1R12A (protein phosphatase 1 regulatory subunit 12A)
- SLC38A2 (solute carrier family 38 member 2)
- SLC5A3 (solute carrier family 5 member 3)
- WDR43 (WD repeat domain 43)
- CABLES1 (Cdk5 and Abl enzyme substrate 1)
- PGAP1 (post-GPI attachment to proteins inositol deacylase 1)
- HMGA1 (high mobility group AT-hook 1)
- RERE (arginine-glutamic acid dipeptide repeats)
- COTL1 (coactosin like F-actin binding protein 1)
- FAM171B (family with sequence similarity 171 member B)
- LONP1 (lon peptidase 1, mitochondrial)
- PDIA3 (protein disulfide isomerase family A member 3)
- SMCHD1 (structural maintenance of chromosomes flexible hinge domain containing 1)
- PDS5A (PDS5 cohesin associated factor A)
- EIF4G2 (eukaryotic translation initiation factor 4 gamma 2)
- ENAH (ENAH actin regulator)
- TRPS1 (transcriptional repressor GATA binding 1)
- SPAG9 (sperm associated antigen 9)
- NTM (neurotrimin)
- PLPP1 (phospholipid phosphatase 1)
- ZNF608 (zinc finger protein 608)
- TSC22D2 (TSC22 domain family member 2)
- SPRED2 (sprouty related EVH1 domain containing 2)
- FNDC3B (fibronectin type III domain containing 3B)
- NUP98 (nucleoporin 98 and 96 precursor)
- ANXA5 (annexin A5)
- SEMA3C (semaphorin 3C)
- SF3B1 (splicing factor 3b subunit 1)
- PCNX1 (pecanex 1)
- ZNF217 (zinc finger protein 217)
- RAI1 (retinoic acid induced 1)
- NAMPT (nicotinamide phosphoribosyltransferase)
- TENM3 (teneurin transmembrane protein 3)
- JMJD1C (jumonji domain containing 1C)
- RPS2 (ribosomal protein S2)
- PDS5B (PDS5 cohesin associated factor B)
- FLNA (filamin A)
- CCN2 (cellular communication network factor 2)
- ADGRG6 (adhesion G protein-coupled receptor G6)
- NCOR1 (nuclear receptor corepressor 1)
- UBR5 (ubiquitin protein ligase E3 component n-recognin 5)
- ECT2 (epithelial cell transforming 2)
- ELOVL5 (ELOVL fatty acid elongase 5)
- ANXA2 (annexin A2)
- RBM33 (RNA binding motif protein 33)
- AGO3 (argonaute RISC catalytic component 3)
- PCDH18 (protocadherin 18)
- B3GALNT2 (beta-1,3-N-acetylgalactosaminyltransferase 2)
- RNASEH2A (ribonuclease H2 subunit A)
- SYNE2 (spectrin repeat containing nuclear envelope protein 2)
- DDX5 (DEAD-box helicase 5)
- BCLAF1 (BCL2 associated transcription factor 1)
- RHOH (ras homolog family member H)
- CEP170 (centrosomal protein 170)
- EEF1A1 (eukaryotic translation elongation factor 1 alpha 1)
- UBE2D3 (ubiquitin conjugating enzyme E2 D3)
- USP15 (ubiquitin specific peptidase 15)
- ILRUN (inflammation and lipid regulator with UBA-like and NBR1-like domains)
- GOLM2 (golgi membrane protein 2)
- ALDH7A1 (aldehyde dehydrogenase 7 family member A1)
- WNK1 (WNK lysine deficient protein kinase 1)
- CDC14A (cell division cycle 14A)
- ADGRL2 (adhesion G protein-coupled receptor L2)
- NEK7 (NIMA related kinase 7)
- DNAJC1 (DnaJ heat shock protein family (Hsp40) member C1)
- SF1 (splicing factor 1)
- CEP95 (centrosomal protein 95)
- GRB2 (growth factor receptor bound protein 2)
- SEMA3A (semaphorin 3A)
- SMG7 (SMG7 nonsense mediated mRNA decay factor)
- SCAF4 (SR-related CTD associated factor 4)
- CITED2 (Cbp/p300 interacting transactivator with ED-rich tail 2)
- REV3L (REV3 like, DNA directed polymerase zeta catalytic subunit)
- NR2F1 (nuclear receptor subfamily 2 group F member 1)
- STAT3 (signal transducer and activator of transcription 3)
- TTC28 (tetratricopeptide repeat domain 28)
- SIK3 (SIK family kinase 3)
- UBR4 (ubiquitin protein ligase E3 component n-recognin 4)
- WAC (WW domain containing adaptor with coiled-coil)
- CDC5L (cell division cycle 5 like)
- ZFC3H1 (zinc finger C3H1-type containing)
- SHOC2 (SHOC2 leucine rich repeat scaffold protein)
- AHCTF1 (AT-hook containing transcription factor 1)
- ERC2 (ELKS/RAB6-interacting/CAST family member 2)
- CALCR (calcitonin receptor)
- ANXA1 (annexin A1)
- MKI67 (marker of proliferation Ki-67)
- PRPF8 (pre-mRNA processing factor 8)
- TBL1XR1 (TBL1X/Y related 1)
- CCNA2 (cyclin A2)
- BTAF1 (B-TFIID TATA-box binding protein associated factor 1)

Decreased expression (100):
- TMSB10 (thymosin beta 10)
- VIM (vimentin)
- COL11A1 (collagen type XI alpha 1 chain)
- CADM2 (cell adhesion molecule 2)
- PTMA (prothymosin alpha)
- GPC3 (glypican 3)
- HSPA5 (heat shock protein family A (Hsp70) member 5)
- PCDH9 (protocadherin 9)
- RPS8 (ribosomal protein S8)
- PHIP (PHIP subunit of CUL4-Ring ligase complex)
- HSP90AB1 (heat shock protein 90 alpha family class B member 1)
- NUCKS1 (nuclear casein kinase and cyclin dependent kinase substrate 1)
- CTNNA3 (catenin alpha 3)
- UBC (ubiquitin C)
- GAPDH (glyceraldehyde-3-phosphate dehydrogenase)
- CDH6 (cadherin 6)
- ERBB4 (erb-b2 receptor tyrosine kinase 4)
- RPS27A (ribosomal protein S27a)
- RPLP1 (ribosomal protein lateral stalk subunit P1)
- RPL31 (ribosomal protein L31)
- ITGAV (integrin subunit alpha V)
- GNAS (GNAS complex locus)
- HSP90B1 (heat shock protein 90 beta family member 1)
- MAP4 (microtubule associated protein 4)
- FN1 (fibronectin 1)
- UACA (uveal autoantigen with coiled-coil domains and ankyrin repeats)
- ARL6IP1 (ARL6 interacting reticulophagy regulator 1)
- ENO1 (enolase 1)
- RPLP2 (ribosomal protein lateral stalk subunit P2)
- GULP1 (GULP PTB domain containing engulfment adaptor 1)
- RPS6 (ribosomal protein S6)
- MARCKS (myristoylated alanine rich protein kinase C substrate)
- RPS16 (ribosomal protein S16)
- RPL23 (ribosomal protein L23)
- LRRC4C (leucine rich repeat containing 4C)
- ADGRV1 (adhesion G protein-coupled receptor V1)
- RPS3 (ribosomal protein S3)
- COL1A2 (collagen type I alpha 2 chain)
- NPM1 (nucleophosmin 1)
- ANK2 (ankyrin 2)
- APOE (apolipoprotein E)
- ATRX (ATRX chromatin remodeler)
- S100A10 (S100 calcium binding protein A10)
- SLC44A5 (solute carrier family 44 member 5)
- HSPA9 (heat shock protein family A (Hsp70) member 9)
- AKAP12 (A-kinase anchoring protein 12)
- MDK (midkine)
- RPL32 (ribosomal protein L32)
- CTNNA2 (catenin alpha 2)
- RPL37A (ribosomal protein L37a)
- TPT1 (tumor protein, translationally-controlled 1)
- NFKBIA (NFKB inhibitor alpha)
- RPL12 (ribosomal protein L12)
- PCDH7 (protocadherin 7)
- KMT2E (lysine methyltransferase 2E (inactive))
- SET (SET nuclear proto-oncogene)
- NRG1 (neuregulin 1)
- COL3A1 (collagen type III alpha 1 chain)
- S100A9 (S100 calcium binding protein A9)
- TOP2A (DNA topoisomerase II alpha)
- RPL5 (ribosomal protein L5)
- RPS25 (ribosomal protein S25)
- PCLO (piccolo presynaptic cytomatrix protein)
- TRIO (trio Rho guanine nucleotide exchange factor)
- HS3ST5 (heparan sulfate-glucosamine 3-sulfotransferase 5)
- SIPA1L3 (signal induced proliferation associated 1 like 3)
- TMSB4X (thymosin beta 4 X-linked)
- RPS14 (ribosomal protein S14)
- ADGRL3 (adhesion G protein-coupled receptor L3)
- EEF2 (eukaryotic translation elongation factor 2)
- RBMS3 (RNA binding motif single stranded interacting protein 3)
- RPL19 (ribosomal protein L19)
- HMGB1 (high mobility group box 1)
- CBX3 (chromobox 3)
- RPL36 (ribosomal protein L36)
- RPL8 (ribosomal protein L8)
- SON (SON DNA and RNA binding protein)
- RPS10 (ribosomal protein S10)
- SNX6 (sorting nexin 6)
- IL1RAPL1 (interleukin 1 receptor accessory protein like 1)
- HMGB2 (high mobility group box 2)
- ZNF638 (zinc finger protein 638)
- TPM4 (tropomyosin 4)
- RAD51B (RAD51 paralog B)
- RPS5 (ribosomal protein S5)
- PPIG (peptidylprolyl isomerase G)
- KCTD16 (potassium channel tetramerization domain containing 16)
- HNRNPH1 (heterogeneous nuclear ribonucleoprotein H1)
- RSF1 (remodeling and spacing factor 1)
- SBF2 (SET binding factor 2)
- RPS12 (ribosomal protein S12)
- CALU (calumenin)
- RSRC1 (arginine and serine rich coiled-coil 1)
- RPL9 (ribosomal protein L9)
- NAP1L1 (nucleosome assembly protein 1 like 1)
- VPS13B (vacuolar protein sorting 13 homolog B)
- UBE2K (ubiquitin conjugating enzyme E2 K)
- WSB1 (WD repeat and SOCS box containing 1)
- FTL (ferritin light chain)
- SF3B2 (splicing factor 3b subunit 2)

Set: Pimozide_NCI-H661
Pimozide perturbation in NCI-H661 cell line (Tahoe Therapeutics)
